Organism: Homo sapiens
Source: Harmonizome dataset Carcinogenome Chemical Perturbation Carcinogenicity Signatures
Set type: small molecule perturbation
Association: gene-small molecule perturbation associations by differential expression of gene following small molecule perturbation
Measurement: gene expression by L1000 assay

Increased expression (26):
CHN1, GPATCH8, CBR3, INPP4B, CARMIL1, ATP11B, MAMLD1, LOC122526780, HOXA10, SNAP25, CXCR4, KCNK1, STK25, TNIP1, ADAT1, TLR4, GDPD5, STXBP1, GORASP2, FAM222B, RBM34, TMEM11, PPIG, CREG1, VPS4A,
LUM

Decreased expression (34):
MAPK13, LOC124907782, NT5DC2, CDC20, FABP5, IARS2, DNM1L, ITFG1, ZMIZ1, CCNB2, HMGCS1, ACAA1, CCNH, LGALSL, BMP3, PEG10, COG7, PRSS3, PTK6, PDK4, ENDOU, EDN3, KLK8, LY6G6C, NRIP1,
ST14, RIPPLY3, TMEM40, AZGP1, POU2F3, FKBP4, DAZL, PIK3IP1, KLK5

Set: CRCGN008_HEPG2_24H:A05
DMSO perturbation at 24 h in HEPG2 (Carcinogenome)
